GCH1
Homo sapiens, Harmonizome dataset LINCS L1000 CMAP CRISPR Knockout Consensus Signatures

GTP cyclohydrolase 1. This gene encodes a member of the GTP cyclohydrolase family. The encoded protein is the first and rate-limiting enzyme in tetrahydrobiopterin (BH4) biosynthesis, catalyzing the conversion of GTP into 7,8-dihydroneopterin triphosphate. BH4 is an essential cofactor required by aromatic amino acid hydroxylases as well as nitric oxide synthases. Mutations in this gene are associated with malignant hyperphenylalaninemia and dopa-responsive dystonia. Several alternatively spliced transcript variants encoding different isoforms have been described; however, not all variants give rise to a functional enzyme. [provided by RefSeq, Jul 2008] (NCBI Entrez Gene Database, 2643)

Link: https://ncbi.nlm.nih.gov/gene/2643
Set type: gene perturbation
Association: gene-gene associations by differential expression of gene A following perturbation of gene B
Measurement: gene expression by L1000 assay

Increased expression (250):
PCNA, CXCL9, WT1, TNS1, MMP9, LSM5, SELENBP1, IGFBP2, XPO7, CP, AGTR1, PCK1, TENT5C, LTF, PLAAT4, NPY1R, ABCC4, PDGFC, CYP4F3, STOM, BCHE, CFB, JCHAIN, HSD11B1, SORD,
CDK14, MEIS1, CXCL10, CLC, CXCL13, ANKS1B, SEPHS1, FECH, RARRES1, RAD23B, GPX3, CLIC5, DMTF1, GAS1, ACAT2, MSRA, GGH, SPR, ESR1, NCK1, DNAJC12, ACP3, AHSP, TYMS, RIDA,
PLN, NELL2, ALDH8A1, NPL, KRT18, DHFR, CHRDL1, RBL2, SLC4A1, RBBP8, SHMT1, ZBED2, SEMA4C, GZMA, GLUL, PLG, MSMB, GZMK, RLIG1, DBF4, MT1G, DENND1B, RBM34, DCXR, TRAPPC3,
CYP4A11, BBOX1, CYP1B1, DIPK1A, RBM38, TNC, SETD6, SPARC, CROCCP2, ODC1, JADE1, GSAP, FBXO28, MGP, ALDH4A1, NFYB, MT1X, DPYS, APOM, G3BP1, SLC24A3, NQO2, HBD, MT1F, PAH,
ZMYM2, SLC4A4, KLK3, CITED2, ITK, ATP1A1, HMGB1, PRDX2, DYNLT1, SPOCK2, TFDP1, PRPF4, ALG5, ALAS2, SERPING1, CD2, AKR1B1, POMZP3, RARRES2, GSTT1, CLEC11A, PDLIM3, FBXO3, MYBL1, AOX1,
CADPS2, ICMT, CCL19, MMP12, ATAD2, FHL1, ALDOB, AFM, CCNB2, POLG2, UAP1, FBXO21, SLC35E2B, MACIR, CNIH4, RFX5, CCNA2, SORBS1, KLK2, KRCC1, CD9, FABP1, G6PC1, ARG2, ANXA6,
SULF1, RCOR3, BCL6, PCP4, SLC25A14, C1RL, NUSAP1, DCUN1D4, GBP2, MINPP1, RPS4Y1, EPB42, RAD23A, NIT2, PRKCA, CFI, MS4A3, NVL, RPIA, C7, STON1, NKX3-1, PLPP1, MT1H, CYP27B1,
ADGRG2, MAVS, IGSF6, CAV1, SNX10, GLYAT, FBP1, GANAB, STK32B, STK26, DPM3, HSD17B11, OBSL1, UNG, C1R, MKKS, HP, C1S, COQ8A, NUCKS1, TNFSF13B, GPR171, IFNG, MED21, RBM8A,
BAG2, CDC7, RAB13, GINS1, SLC22A1, TAF9B, GUK1, PBX1, SLC6A8, PPP1R1A, IL7R, DPY19L4, VPS28, DUT, LTA4H, MOCS2, MSLN, ACAT1, PDZK1, TRMT5, PCLAF, ELK3, CST7, IL18RAP, NOX4,
MCM3AP-AS1, PDCD2, SLAMF7, TFR2, AMACR, H1-10, TAL1, TMT1A, WDR26, SLC44A4, PTGER3, RGS1, MT1HL1, CNN1, ASS1, METTL4, LSM2, STEAP1, SVIL, CXCL14, MPHOSPH9, CYP1A1, FKBP10, APMAP, TMEM230

Decreased expression (249):
OXA1L, MX1, IFI6, CXCL8, DLK1, ISG15, DHRS2, EIF5A, MX2, LGALS1, TRIB3, STMN2, AGR2, CRIP1, S100A7, SRPX, TUBB2A, IFIT1, HPGD, DKK1, SCGB1D2, SCGB2A2, IFI44L, IER5, ISG20,
OAS2, PROM1, SRC, DDX42, DDIT3, HMGCS2, MGLL, TGFBI, SNAP25, TWIST1, ADM, FGFR1, FABP5, F2RL1, HERC6, JUNB, NLRP2, SERPINB5, BCAS1, APLP2, MARCKS, GCNT3, EMP1, LAMB1, CLTB,
KRT19, COLEC12, ABLIM1, NRCAM, PPP1R15A, SCGB2A1, PPIF, UBAP2, OAS1, IFIT3, SWAP70, IFI44, ST14, MAP7, PERP, PEG3, ATG3, PTGER4, MYBPC1, MBL2, CYBA, OSR2, IFIH1, ICAM2, ALCAM,
IFI27, PEG10, GPRC5A, GALC, HOXB7, PDGFRA, IRAG2, SERPINB2, MELK, ANO1, INA, TJP2, DSP, NAMPT, CHAC1, SLC38A1, GPC3, SLC16A6, S100A4, PPL, PPFIBP2, KRT81, CLDN5, LYN, IL1R1,
TFF3, IGF2BP3, ELOVL5, RNASE1, LGR5, ITPR3, RAB11FIP1, PAX5, CALML5, PLPP3, CEMIP, OLFML2A, INHBB, TRIM29, SPINK1, EGR1, KRT16, TTC39A, CST6, IGFBP6, GSDME, FBXO2, USP18, RELB, MAPK6,
DSG2, HSPA1A, KLF6, KRT20, CD37, AKR1B10, MYRF, STXBP6, RCAN2, CSTA, SPATS2L, CDKN1A, S100A14, STC2, MFAP2, SHOX2, LHFPL2, RRAGC, CD34, NPIPB3, ZIC1, PMP2, OASL, KRT6A, KCNK12,
EREG, EDN1, GABRP, TRAF3IP2, PLAGL1, CHIC2, KIF1A, OAS3, SCD5, PDGFRL, ARHGEF4, SPRR2B, SCG5, F13A1, MEG3, APLP1, PLXND1, SLC7A11, MAFF, YTHDF1, LGALS9, PRMT5, GM2A, NDRG4, FA2H,
HOXB6, LIMS1, GAS7, HERC5, CTNNB1, PIP4K2A, ACKR3, PDGFD, SLC26A3, SPAG16, CLEC2B, GOLGA8H, HSD17B2, SOX9, FBN2, ZFP36L2, ZNF185, DDX60, EIF2S3, TYRP1, PLPPR4, LAMA2, HOPX, ARMCX3, NEFH,
KCNK1, EMP2, THBS1, DCLK1, CDKN2C, DOCK9, UAP1L1, CERT1, MBD2, TPP1, ALDH2, CHRNA3, CCNB1, TENT5A, TYMP, NSF, CDSN, AGT, ABCA8, QPCT, MMP11, TPPP3, TMEM131, ZNF160, SPIB,
GJA1, MEN1, SUPV3L1, CEACAM5, NID2, ATP6V0D1, LPAR1, EPB41L4B, PLXNC1, VSNL1, ATF3, IL1R2, GFAP, TCEAL9, SLC17A6, KRT75, CTSA, EEF1A2, PLIN2, KLF10, MAP1B, TMC5, EZR, PHACTR1
